Organism: Homo sapiens
Source: Harmonizome dataset Carcinogenome Chemical Perturbation Carcinogenicity Signatures
Set type: small molecule perturbation
Association: gene-small molecule perturbation associations by differential expression of gene following small molecule perturbation
Measurement: gene expression by L1000 assay

Increased expression (138):
KIT, INTS3, CCP110, GNAI1, CNPY3, RELB, AGL, WDR7, PMM2, COMP, RFNG, IFT57, MNS1, EFHC1, FCHO1, CIAO3, TLR5, FSD1, CDR2L, UGDH, ILF2, MTMR14, RTL10, TRIM13, ACAA1,
RAG1, UBE2L6, TP73, MKNK1, HSD17B11, VPS51, NMU, OGFOD3, CEND1, SYNE3, RNFT1-DT, SESN1, DNM1, PRR7, BUB1B, IL7, ZNF74, ACVRL1, CLIP2, AP1B1, C5, FIG4, SMU1, TPD52L2, CEBPD,
CPTP, SH3TC1, TCL1B, RIPOR1, OR10H1, AEBP1, CEP131, ASAP3, NOTCH4, SMPD3, GFPT2, RNPEPL1, RTN1, DTX2, ATP11B, PIK3CA, SLC27A3, FAM193B, COLQ, MARK4, ZDHHC13, RNF31, DHX57, BCR, DNAH6,
APH1A, ATG7, ZC3H3, LOC122526780, CACNB3, ZFP37, RAB15, ADGRA2, PRAMEF12, DGCR2, MAP3K11, CLXN, NAGA, DCAF10, DLK2, FAM234B, HEBP2, TBC1D31, IL13RA1, CD1B, IFT56, DIPK1A, PRMT7, DNMT3A, ABCA4,
SLC25A22, MCPH1, GNA15, BPHL, MMP2, ECSIT, RTN2, TBC1D10B, SLC4A3, MARCHF2, TCTN1, SPATA7, ARID5A, CHFR, PMM1, IPO4, MON1B, NIT1, GPR162, DOK7, STRN4, BCL7C, ELOVL4, CBFA2T3, DZANK1,
KREMEN2, PPP2R5E, UBE2Q1, FOXK2, FUT1, FECH, CYP2A6, CUL7, ZNF532, NALF1, CTNNBIP1, ARAP1, PSENEN

Decreased expression (73):
MSMO1 PGAM4 MSN TRAPPC3 HMG20B DECR1 BASP1 GDF15 DNAJA3 OXA1L MTA1 NGRN TSPAN3 GLOD4 LDHA LOC102724594 FEM1C TEAD1 GNL2 FAM216A MRPS30 RPN2 RALGDS WAPL CREG1
PDIA3 HSPA5 CAP1 EBNA1BP2 SNIP1 STXBP2 S100PBP CD81 MAPK6 TNNC1 PPP1R8 GSTO1 SAR1A DNAJC1 MSL1 TMEM11 GHITM PEF1 PSMB7 FOSL1 BST2 CBX3 GNG5 LYRM9 ATP1B3
MOAP1 ARPC5L KRT18 SH3D19 HEXB IFI27 TIPARP VPS35 RLF PALS2 MEAF6 ACOT9 TERF2IP THOC2 HNRNPK ECD YRDC TNPO1 HSP90AA1 PRDX1 PKM ALDH18A1 CIAPIN1

Set: CRCGN015_MCF10A.WT.HP_24H:D24
n,n-dimethyl-n'-[3-(trifluoromethyl)phenyl]urea 10.73 um perturbation at 24 h in MCF10A.WT.HP (Carcinogenome)
